Organism: Homo sapiens
Source: Harmonizome dataset Tahoe Therapeutics Tahoe 100M Perturbation Atlas
Set type: drug perturbation
Association: gene-drug perturbation associations by differential expression of gene following drug perturbation
Measurement: gene expression by RNA-seq

Increased expression (100):
- DST (dystonin)
- PSD3 (pleckstrin and Sec7 domain containing 3)
- IMMP2L (inner mitochondrial membrane peptidase subunit 2)
- CD44 (CD44 molecule (IN blood group))
- SEMA3A (semaphorin 3A)
- STAT1 (signal transducer and activator of transcription 1)
- ERRFI1 (ERBB receptor feedback inhibitor 1)
- DPYD (dihydropyrimidine dehydrogenase)
- WARS1 (tryptophanyl-tRNA synthetase 1)
- APP (amyloid beta precursor protein)
- ENO1 (enolase 1)
- TSC22D1 (TSC22 domain family member 1)
- TP63 (tumor protein p63)
- NFAT5 (nuclear factor of activated T cells 5)
- RAD51B (RAD51 paralog B)
- RASSF8 (Ras association domain family member 8)
- GBE1 (1,4-alpha-glucan branching enzyme 1)
- CANX (calnexin)
- FMNL2 (formin like 2)
- LDHA (lactate dehydrogenase A)
- CADM2 (cell adhesion molecule 2)
- RIGI (RNA sensor RIG-I)
- EXOC4 (exocyst complex component 4)
- ZDHHC14 (zDHHC palmitoyltransferase 14)
- HSP90AA1 (heat shock protein 90 alpha family class A member 1)
- PARP14 (poly(ADP-ribose) polymerase family member 14)
- CAPRIN2 (caprin family member 2)
- EIF2AK2 (eukaryotic translation initiation factor 2 alpha kinase 2)
- MACF1 (microtubule actin crosslinking factor 1)
- EHBP1 (EH domain binding protein 1)
- RNF213 (ring finger protein 213)
- BCAR3 (BCAR3 adaptor protein, NSP family member)
- DLG1 (discs large MAGUK scaffold protein 1)
- HSP90AB1 (heat shock protein 90 alpha family class B member 1)
- HIVEP3 (HIVEP zinc finger 3)
- ZC3HAV1 (zinc finger CCCH-type containing, antiviral 1)
- DYNC1H1 (dynein cytoplasmic 1 heavy chain 1)
- TRIP12 (thyroid hormone receptor interactor 12)
- NPM1 (nucleophosmin 1)
- ANKRD11 (ankyrin repeat domain 11)
- PTK2 (protein tyrosine kinase 2)
- LPP (LIM domain containing preferred translocation partner in lipoma)
- DDX60L (DExD/H-box 60 like)
- HNRNPA2B1 (heterogeneous nuclear ribonucleoprotein A2/B1)
- RUNX1 (RUNX family transcription factor 1)
- AHNAK (AHNAK nucleoprotein)
- IL1RAPL1 (interleukin 1 receptor accessory protein like 1)
- AGAP1 (ArfGAP with GTPase domain, ankyrin repeat and PH domain 1)
- FNDC3B (fibronectin type III domain containing 3B)
- SMYD3 (SET and MYND domain containing 3)
- TNS3 (tensin 3)
- CFAP299 (cilia and flagella associated protein 299)
- TRIO (trio Rho guanine nucleotide exchange factor)
- YEATS2 (YEATS domain containing 2)
- RERE (arginine-glutamic acid dipeptide repeats)
- SP100 (SP100 nuclear body protein)
- FNIP1 (folliculin interacting protein 1)
- PRELID2 (PRELI domain containing 2)
- HDAC9 (histone deacetylase 9)
- PLK2 (polo like kinase 2)
- DOCK11 (dedicator of cytokinesis 11)
- CALR (calreticulin)
- TTC28 (tetratricopeptide repeat domain 28)
- DNAJC5 (DnaJ heat shock protein family (Hsp40) member C5)
- TANC2 (tetratricopeptide repeat, ankyrin repeat and coiled-coil containing 2)
- HNRNPU (heterogeneous nuclear ribonucleoprotein U)
- SEMA3C (semaphorin 3C)
- UBE2E3 (ubiquitin conjugating enzyme E2 E3)
- GNGT1 (G protein subunit gamma transducin 1)
- MBNL2 (muscleblind like splicing regulator 2)
- COL5A2 (collagen type V alpha 2 chain)
- IFIT2 (interferon induced protein with tetratricopeptide repeats 2)
- VCL (vinculin)
- SPATS2L (spermatogenesis associated serine rich 2 like)
- RAB27B (RAB27B, member RAS oncogene family)
- DNER (delta/notch like EGF repeat containing)
- ADAM10 (ADAM metallopeptidase domain 10)
- SRGAP1 (SLIT-ROBO Rho GTPase activating protein 1)
- PGK1 (phosphoglycerate kinase 1)
- ERC1 (ELKS/RAB6-interacting/CAST family member 1)
- HSP90B1 (heat shock protein 90 beta family member 1)
- IFIT3 (interferon induced protein with tetratricopeptide repeats 3)
- ADGRG6 (adhesion G protein-coupled receptor G6)
- IFI6 (interferon alpha inducible protein 6)
- LRBA (LPS responsive beige-like anchor protein)
- XPO1 (exportin 1)
- RPS18 (ribosomal protein S18)
- EZR (ezrin)
- SMURF2 (SMAD specific E3 ubiquitin protein ligase 2)
- ESYT2 (extended synaptotagmin 2)
- PCBP2 (poly(rC) binding protein 2)
- EPHA4 (EPH receptor A4)
- TTC3 (tetratricopeptide repeat domain 3)
- SMCHD1 (structural maintenance of chromosomes flexible hinge domain containing 1)
- PIAS2 (protein inhibitor of activated STAT 2)
- IFIH1 (interferon induced with helicase C domain 1)
- EIF4G1 (eukaryotic translation initiation factor 4 gamma 1)
- CDK6 (cyclin dependent kinase 6)
- SETX (senataxin)
- DENND1A (DENN domain containing 1A)

Decreased expression (100):
- GAPDH (glyceraldehyde-3-phosphate dehydrogenase)
- MT2A (metallothionein 2A)
- VIM (vimentin)
- TM4SF1 (transmembrane 4 L six family member 1)
- MT1X (metallothionein 1X)
- TMSB10 (thymosin beta 10)
- TPT1 (tumor protein, translationally-controlled 1)
- PTMA (prothymosin alpha)
- ACTG1 (actin gamma 1)
- RPS8 (ribosomal protein S8)
- RPS6 (ribosomal protein S6)
- FTL (ferritin light chain)
- MT1E (metallothionein 1E)
- TXNRD1 (thioredoxin reductase 1)
- RPLP1 (ribosomal protein lateral stalk subunit P1)
- RPS23 (ribosomal protein S23)
- RPL35A (ribosomal protein L35a)
- HSPA5 (heat shock protein family A (Hsp70) member 5)
- SRGN (serglycin)
- RPL8 (ribosomal protein L8)
- RPL5 (ribosomal protein L5)
- RPS19 (ribosomal protein S19)
- EIF1 (eukaryotic translation initiation factor 1)
- S100A10 (S100 calcium binding protein A10)
- RPS29 (ribosomal protein S29)
- RPL28 (ribosomal protein L28)
- RPL38 (ribosomal protein L38)
- S100A6 (S100 calcium binding protein A6)
- RPLP0 (ribosomal protein lateral stalk subunit P0)
- TMEM41B (transmembrane protein 41B)
- RPS21 (ribosomal protein S21)
- RPL12 (ribosomal protein L12)
- RPLP2 (ribosomal protein lateral stalk subunit P2)
- RPS15 (ribosomal protein S15)
- RPS13 (ribosomal protein S13)
- MAP1LC3B (microtubule associated protein 1 light chain 3 beta)
- S100A9 (S100 calcium binding protein A9)
- RPL9 (ribosomal protein L9)
- EGR1 (early growth response 1)
- RPS27A (ribosomal protein S27a)
- HMGA1 (high mobility group AT-hook 1)
- RPL34 (ribosomal protein L34)
- AREG (amphiregulin)
- RPL36A (ribosomal protein L36a)
- RPL36 (ribosomal protein L36)
- RPL26 (ribosomal protein L26)
- RPL32 (ribosomal protein L32)
- ANGPTL4 (angiopoietin like 4)
- RPL17-C18orf32 (RPL17-C18orf32 readthrough)
- UBC (ubiquitin C)
- RPS24 (ribosomal protein S24)
- RPS27 (ribosomal protein S27)
- RPL37A (ribosomal protein L37a)
- RPL23 (ribosomal protein L23)
- UPP1 (uridine phosphorylase 1)
- KLF6 (KLF transcription factor 6)
- RPS16 (ribosomal protein S16)
- LGALS1 (galectin 1)
- RPS5 (ribosomal protein S5)
- PNRC1 (proline rich nuclear receptor coactivator 1)
- PTP4A2 (protein tyrosine phosphatase 4A2)
- RPL35 (ribosomal protein L35)
- EIF4A1 (eukaryotic translation initiation factor 4A1)
- SERPINE1 (serpin family E member 1)
- LHX1 (LIM homeobox 1)
- TNFRSF10D (TNF receptor superfamily member 10d)
- EREG (epiregulin)
- RPL27 (ribosomal protein L27)
- TNFRSF6B (TNF receptor superfamily member 6b)
- TMSB4X (thymosin beta 4 X-linked)
- WDR45B (WD repeat domain 45B)
- RPS11 (ribosomal protein S11)
- RPL11 (ribosomal protein L11)
- ZFP36L1 (ZFP36 like 1 zinc finger CCCH-type)
- RPL37 (ribosomal protein L37)
- RPS28 (ribosomal protein S28)
- RPL13A (ribosomal protein L13a)
- RPL31 (ribosomal protein L31)
- ATP2B4 (ATPase plasma membrane Ca2+ transporting 4)
- SEPTIN7 (septin 7)
- RPS10 (ribosomal protein S10)
- RPL7A (ribosomal protein L7a)
- LOC112694756 (uncharaterized LOC112694756)
- PNISR (PNN interacting serine and arginine rich protein)
- PRDX1 (peroxiredoxin 1)
- FOSL1 (FOS like 1, AP-1 transcription factor subunit)
- CHCHD2 (coiled-coil-helix-coiled-coil-helix domain containing 2)
- RPS14 (ribosomal protein S14)
- TIMP1 (TIMP metallopeptidase inhibitor 1)
- RPL19 (ribosomal protein L19)
- RPS4X (ribosomal protein S4 X-linked)
- SEC61G (SEC61 translocon subunit gamma)
- SLC25A5 (solute carrier family 25 member 5)
- RPL39 (ribosomal protein L39)
- HMOX1 (heme oxygenase 1)
- RPS20 (ribosomal protein S20)
- MIS18BP1 (MIS18 binding protein 1)
- MYL12A (myosin light chain 12A)
- CCNI (cyclin I)
- MYL12B (myosin light chain 12B)

Gene set: Sivelestat (sodium tetrahydrate)_MIA PaCa-2
Sivelestat (sodium tetrahydrate) perturbation in MIA PaCa-2 cell line (Tahoe Therapeutics)
